# Virulence regulation putative vivo vitro, PMC6371046 (Table2)

Organism: Homo sapiens
Source: Enrichr library Table Mining of CRISPR Studies
Set type: hits from tables of published CRISPR screens

Genes (13):
DNAJB6, FICD, FLII, GLK, HYPF, KLK4, MAGEA3, NAPG, PRPF40A, PRPF40B, SDHD, SETD2, UBR5

Study: PMC6371046
